Experiment: HIF1A KD HUMAN GSE44943 CREEDSID GENE 2234 DOWN
Species: Homo sapiens
Database: ChEA3 benchmark signatures
Content: genes that go down after a single transcription factor is knocked out, knocked down or overexpressed (GEO study)

Genes (297):
ANXA7, NCOR1P1, PHKA1, DDIAS, CEP97, SETMAR, ZNF615, ZNF682, CYP2R1, NSMCE4A, MID1, PART1, CAMSAP2, TYW2, LINC01106, ASB9, SLC71A1, TMEM216, DNAJC18, SNORA8, FAM230B, DUSP5P1, ECD, SLC29A2, BAGE,
ZNF28, FAM169A, DAND5, TMC7, APOF, SUPT20HL2, SPOCK2, SNORA74A, ABCG2, SNX2, LINC00052, LYSMD3, CERS6, ZNF37BP, ZNF484, CDKN3, MBL2, PTEN, ST6GAL1, ZNF542P, TTC3, MIR137HG, MIR3120, RBM24, CRIP3,
PAPSS1, PCDHB5, PCDHB3, KLF12, DNA2, PTGR1, ZMYND8, TET1, PDE4D, ZNF25, CD4, EID3, SCML1, ZNF248, PLEKHA1, ENDOD1, PCDHB2, ARFGAP3, AKAP9, OCLM, UPF2, FADS2, MIR320A, EIF5A2, CPED1,
HKDC1, MMS22L, SULT1C4, CPN1, BBX, SNORD30, OSBPL10, ZNF33B, DENND4C, CCDC15, ZNF518A, APOM, PLAC8, DTX2, LINC00839, RGL1, ABLIM1, NT5C2, HCAR1, MSMO1, CD9, SPARC, SPP1, CKMT2, IFIT5,
SPATA31C1, AP3M1, PLAAT3, RHBDL2, FKBP11, NRARP, CD2AP, FGD6, FMO5, ERCC6L, HIF1A, SLC39A10, PCDHB14, PCDHB13, FANK1, SFR1, KIF20B, GJC1, VSNL1, INTS4, MMP14, NUP54, DPYSL2, DCK, KCTD14,
FABP3, ZNF253, ZNF675, ZNF543, FANCM, CD24, NTAN1, MRPL21, KIF11, PCGF5, ARRDC4, CEP57, CIMIP2A, PCDHB16, RBP1, ZNF280A, TMPRSS2, MAP1B, ZFP37, PITPNC1, BNIP3L, CNTNAP3, OR3A3, ZNF37A, TMSB4XP6,
MYCN, BCL2L11, ITPR1, SFN, SPN, ADAMTS2, TMEM229B, PHC3, TECTB, SNORA1, KLHL13, TMEM243, TAS2R31, RBP7, DAB2, SNORD25, SLC35F2, ADA, GDA, ZNF32, CEP295, ARID5B, KIN, SNORD6, TMEM45B,
APBA2, AKR1B10, MCUB, P4HA1, MIR2110, PDK1, KIR2DS5, FGL1, MCM10, NOP16, PLEKHA3, CAAP1, ZNF841, ZNF649, SERBP1, PLEKHA5, ELF4, KLF11, ADD3, H1-5, MAML2, PNP, ZNF90, NHLRC2, SPDYE7P,
ARSK, EVA1C, MAP7D2, ZNF75D, TNIK, BLM, APPBP2, ELOVL6, HSPA4L, ETFRF1, APBB2, RTKN2, ALDOC, HSD17B6, HYLS1, SNORD22, ZFAND4, ZNF860, SNORD4B, ANAPC15, WBP1L, SMPDL3A, ZNF788P, THUMPD2, CCDC138,
LRRC49, COX5A, MANSC1, BNIP3, ZNF573, NUP35, TCEAL9, NARF, AMZ2P1, TMEM45A, CCL16, FHIP2A, DLEU2, ANG, TSPAN15, RIPPLY3, PCYT1B, S100A11, ACTR6, MIXL1, RGS10, SNORD42B, TSLIG1, GTF2E2, EDA2R,
SNORD75, RESF1, SPMIP9, SRXN1, NRP2, INPP5F, FKBP14, ENTPD7, ASB4, ZNF138, MIR15A, VCAN, CCNT2, LINC01165, MED21, LOX, PFKP, ZNF260, SLC40A1, PMAIP1, NAT8, MAT1A, UBLCP1, ZNF600, SNORD5,
CISD1, WDR54, ZNF485, SLC25A16, NXPE3, LAMTOR5, ZNF114, RBM47, NEK2, ZNF385C, PDZK1, DPP10, NOC3L, WDR76, TNNI2, ZDHHC21, COQ3, SNORD14E, ZNF804A, MIR19B1, CTDSPL2, H2BC14
